Organism: Homo sapiens
Source: Enrichr library LINCS L1000 Ligand Perturbations
Set type: genes differentially expressed after treatment with a ligand
Resource: https://clue.io/

Up-regulated or higher (144):
- ATF3 (activating transcription factor 3)
- ANGPTL4 (angiopoietin like 4)
- SLCO4A1 (solute carrier organic anion transporter family member 4A1)
- POSTN (periostin)
- CD200 (CD200 molecule)
- TIGAR (TP53 induced glycolysis regulatory phosphatase)
- SLC47A1 (solute carrier family 47 member 1)
- MAP1B (microtubule associated protein 1B)
- EMP1 (epithelial membrane protein 1)
- IL4R (interleukin 4 receptor)
- EGR2 (early growth response 2)
- SPRY2 (sprouty RTK signaling antagonist 2)
- CCN1 (cellular communication network factor 1)
- SPRR3 (small proline rich protein 3)
- FOSB (FosB proto-oncogene, AP-1 transcription factor subunit)
- TGFA (transforming growth factor alpha)
- SEMA3A (semaphorin 3A)
- SFN (stratifin)
- DDX10 (DEAD-box helicase 10)
- ADORA2B (adenosine A2b receptor)
- CDKN1A (cyclin dependent kinase inhibitor 1A)
- TRIB2 (tribbles pseudokinase 2)
- HBEGF (heparin binding EGF like growth factor)
- CHN1 (chimerin 1)
- ADM (adrenomedullin)
- INHBA (inhibin subunit beta A)
- NR4A2 (nuclear receptor subfamily 4 group A member 2)
- SERPINB2 (serpin family B member 2)
- MYC (MYC proto-oncogene, bHLH transcription factor)
- TRIB1 (tribbles pseudokinase 1)
- AREG (amphiregulin)
- IGF2BP3 (insulin like growth factor 2 mRNA binding protein 3)
- CARD10 (caspase recruitment domain family member 10)
- DUSP2 (dual specificity phosphatase 2)
- PLAUR (plasminogen activator, urokinase receptor)
- ID4 (inhibitor of DNA binding 4)
- LCK (LCK proto-oncogene, Src family tyrosine kinase)
- KLF6 (KLF transcription factor 6)
- ANXA1 (annexin A1)
- ETS2 (ETS proto-oncogene 2, transcription factor)
- BTG3 (BTG anti-proliferation factor 3)
- GLIPR1 (GLI pathogenesis related 1)
- FABP5 (fatty acid binding protein 5)
- CCN2 (cellular communication network factor 2)
- CEMIP (cell migration inducing hyaluronidase 1)
- TIAM1 (TIAM Rac1 associated GEF 1)
- EPHA2 (EPH receptor A2)
- CXCL8 (C-X-C motif chemokine ligand 8)
- G0S2 (G0/G1 switch 2)
- DUSP5 (dual specificity phosphatase 5)
- FOS (Fos proto-oncogene, AP-1 transcription factor subunit)
- TES (testin LIM domain protein)
- PLAU (plasminogen activator, urokinase)
- S100A2 (S100 calcium binding protein A2)
- MMP9 (matrix metallopeptidase 9)
- PTHLH (parathyroid hormone like hormone)
- AMD1 (adenosylmethionine decarboxylase 1)
- TNFRSF12A (TNF receptor superfamily member 12A)
- BTG1 (BTG anti-proliferation factor 1)
- PRR7 (proline rich 7, synaptic)
- STK17A (serine/threonine kinase 17a)
- STC1 (stanniocalcin 1)
- FOSL1 (FOS like 1, AP-1 transcription factor subunit)
- HSPH1 (heat shock protein family H (Hsp110) member 1)
- EIF4A1 (eukaryotic translation initiation factor 4A1)
- FBN2 (fibrillin 2)
- PDLIM4 (PDZ and LIM domain 4)
- TMEM158 (transmembrane protein 158)
- EGR3 (early growth response 3)
- STX1A (syntaxin 1A)
- RHOF (ras homolog family member F, filopodia associated)
- TUBB2A (tubulin beta 2A class IIa)
- MAP2K3 (mitogen-activated protein kinase kinase 3)
- CD44 (CD44 molecule (IN blood group))
- ICAM1 (intercellular adhesion molecule 1)
- F2RL1 (F2R like trypsin receptor 1)
- LOC100505650
- IER3 (immediate early response 3)
- YRDC (yrdC N6-threonylcarbamoyltransferase domain containing)
- DEFB4A (defensin beta 4A)
- EFHD2 (EF-hand domain family member D2)
- RGS20 (regulator of G protein signaling 20)
- LIF (LIF interleukin 6 family cytokine)
- C3orf52 (chromosome 3 open reading frame 52)
- NCK1 (NCK adaptor protein 1)
- GADD45A (growth arrest and DNA damage inducible alpha)
- NR4A3 (nuclear receptor subfamily 4 group A member 3)
- SAT1 (spermidine/spermine N1-acetyltransferase 1)
- TAGLN (transgelin)
- ODC1 (ornithine decarboxylase 1)
- UPP1 (uridine phosphorylase 1)
- DUSP6 (dual specificity phosphatase 6)
- ID1 (inhibitor of DNA binding 1)
- ZYX (zyxin)
- TMEM47 (transmembrane protein 47)
- ZFP36 (ZFP36 zinc finger CCCH-type)
- COL5A2 (collagen type V alpha 2 chain)
- DUSP4 (dual specificity phosphatase 4)
- SMAD3 (SMAD family member 3)
- SLC35G2 (solute carrier family 35 member G2)
- JUNB (JunB proto-oncogene, AP-1 transcription factor subunit)
- PLAT (plasminogen activator, tissue type)
- FHL2 (four and a half LIM domains 2)
- LAMC2 (laminin subunit gamma 2)
- IER2 (immediate early response 2)
- LAMB3 (laminin subunit beta 3)
- MIR22HG (MIR22 host gene)
- PHLDA1 (pleckstrin homology like domain family A member 1)
- GRWD1 (glutamate rich WD repeat containing 1)
- GPRC5A (G protein-coupled receptor class C group 5 member A)
- JUN (Jun proto-oncogene, AP-1 transcription factor subunit)
- PHLDA2 (pleckstrin homology like domain family A member 2)
- EREG (epiregulin)
- CLDN4 (claudin 4)
- SLC2A3 (solute carrier family 2 member 3)
- TNFRSF11B (TNF receptor superfamily member 11b)
- CAB39 (calcium binding protein 39)
- UTP14A (UTP14A small subunit processome component)
- ISG20 (interferon stimulated exonuclease gene 20)
- MAFF (MAF bZIP transcription factor F)
- TFRC (transferrin receptor)
- MMP10 (matrix metallopeptidase 10)
- PPP1R15A (protein phosphatase 1 regulatory subunit 15A)
- EIF5A (eukaryotic translation initiation factor 5A)
- CD9 (CD9 molecule)
- GJA1 (gap junction protein alpha 1)
- EGR1 (early growth response 1)
- CSNK1E (casein kinase 1 epsilon)
- CD320 (CD320 molecule)
- SPRY4 (sprouty RTK signaling antagonist 4)
- SOX9 (SRY-box transcription factor 9)
- NPDC1 (neural proliferation, differentiation and control 1)
- CCND1 (cyclin D1)
- NOTCH1 (notch receptor 1)
- CCL20 (C-C motif chemokine ligand 20)
- CHI3L1 (chitinase 3 like 1)
- KLF10 (KLF transcription factor 10)
- SYT1 (synaptotagmin 1)
- GDF15 (growth differentiation factor 15)
- NR4A1 (nuclear receptor subfamily 4 group A member 1)
- DUSP14 (dual specificity phosphatase 14)
- TLCD3A (TLC domain containing 3A)
- CD55 (CD55 molecule (Cromer blood group))
- BHLHE40 (basic helix-loop-helix family member e40)

Down-regulated or lower (161):
ABAT, ACAA1, ACKR3, ACSL1, ACSL5, AKR1B10, ALDH9A1, ANXA7, APOD, ATP2A3, BBS1, BCAS1, BLNK, C3, CAMK2G, CBR3, CCNG2, CD46, CDC25B, CDC45, CEBPA, CENPU, CFB, CHKA, CHPT1,
COLEC12, COMT, CP, CPS1, CXCL10, CXCL12, CXCL5, CXCL9, DAB2, DAPK1, DBI, DHFR, DIPK1A, DNAJA3, DUT, EFHD1, EIF1AY, EIF5A, ENPP2, EPHX1, FGA, FGL1, FN1, FOLR1, FUCA1,
GALNT12, GATA2, GGPS1, GNAS, GNG11, GOLPH3, GPRC5B, GPSM2, GRHL2, GTSE1, H2BC12, HMG20B, HMGN3, HOXA5, IDH1, IDH2, IL17RB, IMPA2, ITGAE, KIF20A, LAMB1, LAPTM4B, LIMK2, MAGEA3, MAGEA6,
MAN1C1, MAOB, ME1, MGST3, MINDY1, MKNK1, MLLT3, MT1E, MT1F, MT1X, MTUS1, N4BP2L2, NCK2, NCOA6, NDC80, NEAT1, NFATC3, NFIB, NFKBIA, NR2F2, NRCAM, NSL1, NUPR1, OPTN, OSBPL9,
OSR2, PADI2, PAPSS2, PBX1, PBX3, PCLAF, PCNA, PDCD4, PDE10A, PDHB, PER3, PEX11B, PFN2, PHYH, PIK3C2B, PIK3R1, PLA2G2A, PLAAT4, PLCB4, PPFIBP2, PSMB10, PSMG2, PSRC1, PTGIS, RARRES1,
RASSF2, RBM47, RNASET2, RPS27L, RSRP1, RXRA, SAMSN1, SCPEP1, SELENOP, SESN1, SETBP1, SLC25A36, SLC35A3, SNX1, SPINK1, STAB1, TDO2, TF, TM4SF4, TMT1A, TNS1, TOB1, TOP2A, TRAK2, TSC22D3,
TSPAN13, TTC39A, TXNDC9, TXNIP, TYMS, TYRP1, UBE3B, VAPA, VTCN1, ZMYND11, ZWINT

Set: BTC-BT20
